Bendamustine_NCI-H460
Homo sapiens, Harmonizome dataset Tahoe Therapeutics Tahoe 100M Perturbation Atlas

Bendamustine perturbation in NCI-H460 cell line (Tahoe Therapeutics)

Set type: drug perturbation
Association: gene-drug perturbation associations by differential expression of gene following drug perturbation
Measurement: gene expression by RNA-seq

Increased expression (100):
- CDH11 (cadherin 11)
- ASPH (aspartate beta-hydroxylase)
- NPM1 (nucleophosmin 1)
- PDE4D (phosphodiesterase 4D)
- PSD3 (pleckstrin and Sec7 domain containing 3)
- POTEF (POTE ankyrin domain family member F)
- HSP90AB1 (heat shock protein 90 alpha family class B member 1)
- HSP90AA1 (heat shock protein 90 alpha family class A member 1)
- SPTBN1 (spectrin beta, non-erythrocytic 1)
- CXCL8 (C-X-C motif chemokine ligand 8)
- SPOCK1 (SPARC (osteonectin), cwcv and kazal like domains proteoglycan 1)
- BZW1 (basic leucine zipper and W2 domains 1)
- ENO1 (enolase 1)
- EFNA5 (ephrin A5)
- HNRNPA2B1 (heterogeneous nuclear ribonucleoprotein A2/B1)
- HSPD1 (heat shock protein family D (Hsp60) member 1)
- EEF1A1 (eukaryotic translation elongation factor 1 alpha 1)
- CENPF (centromere protein F)
- GRAMD1B (GRAM domain containing 1B)
- HSPA8 (heat shock protein family A (Hsp70) member 8)
- NEK7 (NIMA related kinase 7)
- KYNU (kynureninase)
- DYNC1H1 (dynein cytoplasmic 1 heavy chain 1)
- MAML3 (mastermind like transcriptional coactivator 3)
- RPL23 (ribosomal protein L23)
- MYOF (myoferlin)
- RPS12 (ribosomal protein S12)
- CTSC (cathepsin C)
- RPL12 (ribosomal protein L12)
- PDE10A (phosphodiesterase 10A)
- DNAJC5 (DnaJ heat shock protein family (Hsp40) member C5)
- RPL3 (ribosomal protein L3)
- TGFBR1 (transforming growth factor beta receptor 1)
- YWHAE (tyrosine 3-monooxygenase/tryptophan 5-monooxygenase activation protein epsilon)
- TRIO (trio Rho guanine nucleotide exchange factor)
- COL8A1 (collagen type VIII alpha 1 chain)
- HNRNPU (heterogeneous nuclear ribonucleoprotein U)
- PGK1 (phosphoglycerate kinase 1)
- HNRNPH1 (heterogeneous nuclear ribonucleoprotein H1)
- CTNNA1 (catenin alpha 1)
- CXCL5 (C-X-C motif chemokine ligand 5)
- SET (SET nuclear proto-oncogene)
- ANTXR1 (ANTXR cell adhesion molecule 1)
- HNRNPA1 (heterogeneous nuclear ribonucleoprotein A1)
- DOCK4 (dedicator of cytokinesis 4)
- PRDX1 (peroxiredoxin 1)
- PCBP3 (poly(rC) binding protein 3)
- SFPQ (splicing factor proline and glutamine rich)
- RAB3B (RAB3B, member RAS oncogene family)
- PRKN (parkin RBR E3 ubiquitin protein ligase)
- PDE7B (phosphodiesterase 7B)
- TOP2A (DNA topoisomerase II alpha)
- TPM3 (tropomyosin 3)
- COL5A2 (collagen type V alpha 2 chain)
- KIAA0825 (KIAA0825)
- NFE2L1 (NFE2 like bZIP transcription factor 1)
- EIF4H (eukaryotic translation initiation factor 4H)
- TXNRD1 (thioredoxin reductase 1)
- NRCAM (neuronal cell adhesion molecule)
- EIF3A (eukaryotic translation initiation factor 3 subunit A)
- LDHA (lactate dehydrogenase A)
- DDX3Y (DEAD-box helicase 3 Y-linked)
- CDK6 (cyclin dependent kinase 6)
- SPTAN1 (spectrin alpha, non-erythrocytic 1)
- TNIP1 (TNFAIP3 interacting protein 1)
- NAMPT (nicotinamide phosphoribosyltransferase)
- KIF5B (kinesin family member 5B)
- MKI67 (marker of proliferation Ki-67)
- CACNA2D3 (calcium voltage-gated channel auxiliary subunit alpha2delta 3)
- RPL26 (ribosomal protein L26)
- USP9X (ubiquitin specific peptidase 9 X-linked)
- NQO1 (NAD(P)H quinone dehydrogenase 1)
- APP (amyloid beta precursor protein)
- YWHAG (tyrosine 3-monooxygenase/tryptophan 5-monooxygenase activation protein gamma)
- CRIM1 (cysteine rich transmembrane BMP regulator 1)
- RTN1 (reticulon 1)
- RPS7 (ribosomal protein S7)
- BDNF (brain derived neurotrophic factor)
- PTMA (prothymosin alpha)
- PBX1 (PBX homeobox 1)
- PDE3A (phosphodiesterase 3A)
- HNRNPDL (heterogeneous nuclear ribonucleoprotein D like)
- ARL6IP1 (ARL6 interacting reticulophagy regulator 1)
- AP1S3 (adaptor related protein complex 1 subunit sigma 3)
- TKT (transketolase)
- RPL4 (ribosomal protein L4)
- RACK1 (receptor for activated C kinase 1)
- BTAF1 (B-TFIID TATA-box binding protein associated factor 1)
- SMC1A (structural maintenance of chromosomes 1A)
- TPR (translocated promoter region, nuclear basket protein)
- DPP10 (dipeptidyl peptidase like 10)
- SERBP1 (SERPINE1 mRNA binding protein 1)
- RPL11 (ribosomal protein L11)
- RGS2 (regulator of G protein signaling 2)
- IMMP2L (inner mitochondrial membrane peptidase subunit 2)
- DDX3X (DEAD-box helicase 3 X-linked)
- CDC42BPA (CDC42 binding protein kinase alpha)
- ITGB1 (integrin subunit beta 1)
- CDH13 (cadherin 13)
- NONO (non-POU domain containing octamer binding)

Decreased expression (100):
- GAPDH (glyceraldehyde-3-phosphate dehydrogenase)
- FN1 (fibronectin 1)
- HSP90B1 (heat shock protein 90 beta family member 1)
- CD55 (CD55 molecule (Cromer blood group))
- IGFBP3 (insulin like growth factor binding protein 3)
- NDRG1 (N-myc downstream regulated 1)
- P4HB (prolyl 4-hydroxylase subunit beta)
- ESYT2 (extended synaptotagmin 2)
- HERC4 (HECT and RLD domain containing E3 ubiquitin protein ligase 4)
- ABL2 (ABL proto-oncogene 2, non-receptor tyrosine kinase)
- RASSF8 (Ras association domain family member 8)
- FNDC3A (fibronectin type III domain containing 3A)
- GBE1 (1,4-alpha-glucan branching enzyme 1)
- HILPDA (hypoxia inducible lipid droplet associated)
- PDIA3 (protein disulfide isomerase family A member 3)
- SCD (stearoyl-CoA desaturase)
- PHLDA1 (pleckstrin homology like domain family A member 1)
- NBEAL1 (neurobeachin like 1)
- TPT1 (tumor protein, translationally-controlled 1)
- RABGEF1 (RAB guanine nucleotide exchange factor 1)
- RBPJ (recombination signal binding protein for immunoglobulin kappa J region)
- CNOT2 (CCR4-NOT transcription complex subunit 2)
- COPA (coat protein complex I subunit alpha)
- PDGFA (platelet derived growth factor subunit A)
- LRRFIP1 (LRR binding FLII interacting protein 1)
- SLC38A2 (solute carrier family 38 member 2)
- P4HA1 (prolyl 4-hydroxylase subunit alpha 1)
- ELL2 (elongation factor for RNA polymerase II 2)
- EGR1 (early growth response 1)
- KMT2E (lysine methyltransferase 2E (inactive))
- SPAG9 (sperm associated antigen 9)
- BASP1 (brain abundant membrane attached signal protein 1)
- MCL1 (MCL1 apoptosis regulator, BCL2 family member)
- NUCKS1 (nuclear casein kinase and cyclin dependent kinase substrate 1)
- HLA-A (major histocompatibility complex, class I, A)
- AGTPBP1 (ATP/GTP binding carboxypeptidase 1)
- UBC (ubiquitin C)
- MON2 (MON2 regulator of endosome-to-Golgi trafficking)
- DGKD (diacylglycerol kinase delta)
- GOLGA4 (golgin A4)
- PABPC1 (poly(A) binding protein cytoplasmic 1)
- FMNL2 (formin like 2)
- WDR45B (WD repeat domain 45B)
- JMJD1C (jumonji domain containing 1C)
- GNAS (GNAS complex locus)
- DHRSX (dehydrogenase/reductase X-linked)
- RTN4 (reticulon 4)
- LAMA5 (laminin subunit alpha 5)
- PRKRIP1 (PRKR interacting protein 1)
- CITED2 (Cbp/p300 interacting transactivator with ED-rich tail 2)
- SEC31A (SEC31 homolog A, COPII component)
- TMEM165 (transmembrane protein 165)
- ABLIM1 (actin binding LIM protein 1)
- CREB5 (cAMP responsive element binding protein 5)
- ZEB2 (zinc finger E-box binding homeobox 2)
- KMT2C (lysine methyltransferase 2C)
- ARHGEF10 (Rho guanine nucleotide exchange factor 10)
- RAB7A (RAB7A, member RAS oncogene family)
- HLA-B (major histocompatibility complex, class I, B)
- ASH1L (ASH1 like histone lysine methyltransferase)
- CCDC88A (coiled-coil and HOOK domain protein 88A)
- UBA6 (ubiquitin like modifier activating enzyme 6)
- SBF2 (SET binding factor 2)
- ATP2B1 (ATPase plasma membrane Ca2+ transporting 1)
- MAP3K2 (mitogen-activated protein kinase kinase kinase 2)
- TNFAIP3 (TNF alpha induced protein 3)
- VIM (vimentin)
- RAB1A (RAB1A, member RAS oncogene family)
- CD44 (CD44 molecule (IN blood group))
- TM4SF1 (transmembrane 4 L six family member 1)
- ERO1A (endoplasmic reticulum oxidoreductase 1 alpha)
- IL6 (interleukin 6)
- BMERB1 (bMERB domain containing 1)
- RAP1B (RAP1B, member of RAS oncogene family)
- FAM13A (family with sequence similarity 13 member A)
- IARS1 (isoleucyl-tRNA synthetase 1)
- POLR2A (RNA polymerase II subunit A)
- MAP7 (microtubule associated protein 7)
- RICTOR (RPTOR independent companion of MTOR complex 2)
- ZNF638 (zinc finger protein 638)
- GRB10 (growth factor receptor bound protein 10)
- LMAN1 (lectin, mannose binding 1)
- CANX (calnexin)
- RBMS3 (RNA binding motif single stranded interacting protein 3)
- FNIP1 (folliculin interacting protein 1)
- BTG1 (BTG anti-proliferation factor 1)
- ARIH1 (ariadne RBR E3 ubiquitin protein ligase 1)
- SLC2A3 (solute carrier family 2 member 3)
- USP34 (ubiquitin specific peptidase 34)
- AKAP13 (A-kinase anchoring protein 13)
- FTL (ferritin light chain)
- SEC24A (SEC24 homolog A, COPII component)
- HSPA5 (heat shock protein family A (Hsp70) member 5)
- CUX1 (cut like homeobox 1)
- PTPN12 (protein tyrosine phosphatase non-receptor type 12)
- ANKHD1 (ankyrin repeat and KH domain containing 1)
- FBXO11 (F-box protein 11)
- MAP1B (microtubule associated protein 1B)
- SEMA3A (semaphorin 3A)
- AVL9 (AVL9 cell migration associated)
